Set: Busulfan-36 mg/kg in Corn Oil-Rat-Liver-1d
Species: Rattus norvegicus
Database: Enrichr library DrugMatrix
Set type: genes differentially expressed in rat or human cells and tissues after a compound
Resource: https://ntp.niehs.nih.gov/drugmatrix/

Up-regulated or higher (310):
Hspa5, Rnasek, Abhd14b, Sod1, Gstm1, Gsta3, Ncln, Sec22b, Cope, Btf3, Cela1, Hmgn1, Fetub, Bcas2, Socs2, Snw1, Acsl4, Ndufb5, Echs1, Scp2, Icam1, Psme2, Sec11c, Snrpel1, Hacd2, Ubqln1,
Dcxr, P4hb, Plau, Gsr, Glyr1, Erp29, Timm23, Apoc1, Rpl39, Carhsp1, Tmem205, Cyp2c11, Itih4, Slc16a1, Lmbrd1, Sdf4, Clu, Sephs2, Ndufs7, Mtch2, Gadd45a, Pdia5, Pttg1ip, RGD1565157, Cpt1a,
Txnip, Spcs3, Cd302, Cyp2c6, Rps10, Dohh, Pemt, Abcd3, Lurap1l, Ak3, Tram1, Rpl23, Hnrnpf, Rdh11, C1qc, Tnfrsf9, Pdia4, Uox, Kynu, Mpc1, Psmd6, Chka, Cyp17a1, Lage3, Upb1,
Cyp2a2, Lhpp, Serpina3c, Hp, Acsl3, Atp5pb, Orm1, Lgals3bp, Tprg1l, Thnsl2, Enpp2, Nsdhl, Cox7a2l, Lyve1, Vdac2, Lamtor2, Fabp7, Magt1, Hadh, Sdf2l1, Prdx4, Cxcl11, C9, Rnf181, Mbl1,
Isyna1, Tpp1, Slc22a1, Rpl6, Ccl6, Mrps25, Otc, Ca3, Apcs, Stat3, Cycs, Csad, Fmo5, Hspe1, Vtn, Cideb, Ei24, Cyp51, Stap2, Mrfap1, Agxt2, Cxcl1, Hnrnpu, Adipor2, Idi1,
Tarbp2, Tm4sf4, G3bp2, Tmed2, Prodh2, Micos10, Ndufv2, Ahcy, Hacl1, Ppp1cc, Serpina11, Ndufa5, Ndufb11, Yipf1, C5l1, Kcna2, Arl1, Pmvk, Adtrp, Rpl12, Serpina10, Gamt, Crot, Anxa1, Tcp1,
Psmc5, Proc, Ctsc, Avpr1a, Arl8b, Ubl4a, Hmgcs1, Fth1, Zfp36l1, Fcgrt, Sc5d, Dynll1, Canx, Slc2a2, Slc6a13, Gchfr, Selenof, Swi5, Havcr1, Cpq, H1f0, Pnrc1, Copz1, Retsat, Acox2,
Sparc, Nr1i2, Atp2b1, Creg1, Rnf5, Bckdhb, Htra1, Decr1, Kdelr1, Lrpap1, Ndufb10, Emc3, Cdo1, Bcap31, Mat1a, Smim14, C1qb, Mpst, Anp32a, Slc25a20, Fmo1, Cd1d1, Cp, Plg, Parl,
Mgll, Rps20, Rpl18, Slc40a1, Cept1, C13h1orf115, Rps6, C4bpa, Vps25, Hnrnpk, Acadm, Apoa2, Rrp7a, Psmc1, Lrp11, Sod2, Slco1a8, Mrps24, Farsb, Sar1b, Nipsnap3a, Cyp1a2, Gadd45gip1, Igfbp3, Ethe1,
Gsta2, Nherf1, Pnp, Hpn, Adi1, Myadm, Pgrmc1, Dio1, Nipsnap1, LOC685548, LOC498277, Psma4, Dram2, F10, Mst1, SULT1C1, Zfand6, Ugdh, Klkb1, Acp2, Sec11a, Clpx, Lamp1, Furin, Acadvl,
Gnmt, Slc10a1, Trap1, Mtarc1, Smpd1, Nme1, Gjd2, Mal2, Serpina3n, Mpnd, Acadl, Bzw1, Ctss, Junb, Ywhah, HSD3B, Nme2, Anpep, Ftcd, Xylb, Cpb2, Npm1, Cdc42, Cyp2c22, Yipf5,
Asgr1, Reln, Trir, Pfkfb1, Gabarap, Tmed7, Glyatl2, Gc, Acads, Lcat, Fads2, Anapc5, S100b, Rab29, Eef2, Crym, A2m, Aph1a, Hexa, Pmpca, Irf1, Id3, Grhpr, Bsg, Hsd3b7,
Puf60, Psma2, Ube2v2, Tmed10, C4bpb, Zfx, Tubb4b, Pdia3, Dpys

Down-regulated or lower (290):
Kgd4, Sdc2, Rpl10a, Myd88, F5, Ltbp4, Pck1, Adora3, Ak2, Ugp2, G6pc1, Pecr, LOC120102456, Kat2b, Mcee, Rbbp7, Cyp7a1, Stac3, Nap1l4, Tmem256, Cyp3a18, Rbp1, Atp5f1a, Cxcl12, RGD1561181,
Sigmar1, Slc25a30, Atp5mc2, Ephx1, Mtor, Churc1, Uso1, Kctd6, Akr7a3, Apoa1, Aldh6a1, Pitpnb, C3, Cth, Fads1, Mrpl28, Oaf, Kmo, Tob2, Psme1, Rps19, Samm50, Xpo7, Gstt3, Ip6k1,
Acaa2, Hmgcr, Azgp1, Gucy1b2, Acsm2, Rpl10, Eef1b2, Ang, Ppp1r3c, G0s2, Akr1d1, Mrpl15, Dgat2, Rcl1, Atp5mf, Bnip3l, Alb, LOC100125365, Ninj1, Tmem134, Hsd17b2, Anapc11, Serf2, Papss2, Mrpl14,
Tpt1, Nlgn2, Lactb2, Slc7a9, Spp2, Abcc2, Wbp2, Cd74, Hspa8, Sert1, Enpp3, Hectd1, Pbld1, Srd5a1, Msrb1, Slc19a2, Mgst1, Dnajc15, Ephx2, Sult1a1, Prph, Shmt2, Mfsd2a, Vkorc1, Nit1,
Gck, Cyp3a23-3a1, Pigr, Etfb, Map2k5, Sdhb, Pccb, Eci3, Eif2s1, Tst, Fbp1, Apoe, Osgin1, Uqcrh, Abcb6, Egfr, Psmb3, Pxmp2, Rpl29, Abcb11, Aadat, Clpp, Ppa1, Hsd17b6, LOC302085,
Prdx1, Akr1c14, Auh, Cmbl, Sult1e1, C18h18orf32, Etf1, Rarres2, Glod5, Ugt2b15, Herpud1, Ammecr1l, Khk, Fbxw5, Cdh1, Fasn, Fam120a, Chst10, Myh9, Mrps5, Slc38a4, Nrep, Sumo3, Rps3a, Cops4,
Urah, Mvd, Insyn1, Gbe1, Serping1, Banf1, RGD1309362, Eif5, Cyp2f4, Cul3, Rps8, Pon1, Pold4, Stard10, Rida, Ptpn11, Cisd1, Tgoln2, Psmb4, Pacc1, Tmem150a, Suclg1, Atp5mc1, Slpi, Psmb7,
Cpeb4, Mrps16, Psmb10, Ndufb8, Irak1, Ran, Rbm8a, Dlc1, Ybx1, Cyp4f6, Tsku, Nfe2l2, Abcf2, Glul, Sds, Pah, Haao, Ndufs2, Pabir1, Cavin3, Pfdn1, Hrg, Phb2, Capn15, Hsd17b10,
Copa, Gars1, Rps17, Acly, Gclc, Smad5, Cpn1, Msmo1, Tacr1, Ibsp, Acox1, Aox1, Slc25a25, Mrpl9, Hao2, Atp5mc3, Pts, Itih3, Akr1a1, Mrps33, Napa, Diaph1, Txn1, Tmed9, Hmga2,
Aif1, Ebpl, Comt, Ciao2a, Naxd, Serpina3m, Cox7b, Atp5f1d, Sptbn1, Atp5f1c, Alas1, Mif, Rps15, Nop9, Tmem50a, Babam2, Pdk1, Tsen34, Cldn3, Ldhal1, Mrps23, Stt3b, Perp, Sypl1, Dusp3,
Pgap6, Acsl1, Isca2, Ldha, Mgat3, Rnase4, Inmt, Sqor, Cdc50a, Inhbe, Lrp1, Uqcrc2, Dnase1l3, Tbce, Esd, Fabp1, Katnbl1, Rbm25l1, RT1-Da, Adh1c, Nptxr, Rab5if, Usp3, Cops9, Apoa5,
Pcbp1, Pklr, Sult2a1, Cyp2e1, Depp1, Abcc6, Eif2s2, Ndufaf8, Me1, Mtpn, Cops6, Dpyd, Baat, Tat, Popdc2
